Perturbed factor: BCL6 (DataSet_03_024)
Species: Homo sapiens
Database: KnockTF
Method: differential expression after knockdown or knockout of a transcription factor or cofactor; direction is not given

Most changed genes, in the source's order (500):
COXFA4L3, S100A9, S100A7, TNFAIP3, S100A8, CMPK2, IFIT3, CSGALNACT1, CFB, TNF, AGR3, TNFRSF11B, KMO, TAP1, CXCL10, KLHDC7B, PSMB9, TRIM22, GBP1, IFIT1, GABBR2, RTP4, SAMD9, XAF1, EGR2,
IFIT2, CCL5, OAS2, IGFBP3, MX2, HERC5, PSMB8, BATF2, IRF1, LTB, RBMXL1, SGK1, BDKRB2, FGF13, SOD2, IFI44L, PARP12, NELL2, SERPINA3, TNFRSF21, CCL2, SLC2A6, CLIC3, H3-3A, RASD1,
NMI, KCNE4, FOXI1, HSD3B1, PTGES, OAS1, SCUBE2, LOC644656, BLNK, LAMP3, GBP3, ASCL1, USP18, DUSP5, ISG20, TFPI2, RELB, SHFL, RAI14, OASL, DDX60, PSENEN, APOD, DDX60L, CCL20,
CLDN1, RLN2, ABCC3, NR1D2, HMCN1, ANKRD36B, SPRY4, LIF, PARP9, OPTN, NFKB1, UBE2L6, SDCBP, PKIB, PNPT1, CCR1, ICAM1, INSIG2, TRANK1, RAMP3, OSR2, MMP9, NKX3-1, TXNDC16, ATP1B1,
EFNA1, ERI3, IFITM1, PMEPA1, FOXA1, THBD, DRAM1, PDIK1L, IFIT5, RIGI, NFE2L3, CDH18, H4C8, MLKL, CCL22, IL20, S100P, C3, MMP13, HLA-B, OAS3, RASGRP1, TGFBI, CEACAM1, HSPBAP1,
TRIM23, IRF7, PARP14, CEBPD, SYBU, SGO2, QPCT, SOX11, EFEMP1, SAMHD1, ZNFX1, IFNB1, ATRX, TXNIP, GABPB2, EME1, CALCR, BCL2L11, H3C2, GEMIN5, TAP2, TRIM16, TDRD7, MAMLD1, HECTD3,
GBP2, H2BC4, TRIM47, TMEM140, FN1, ETS2, ENOX1, SOX3, PTCD2, GPR87, FOS, B4GALT5, C2CD4A, EGR1, NEK2, INHBA, PRPF38B, TFF3, PYCARD, CRADD, GRAMD1C, ITGA5, RND1, EXTL2, NFKBIA,
PALLD, DNAJC17, ELOVL7, TK1, ACADM, NUF2, MYD88, ZYX, PLEKHA4, CAV1, HACE1, STAT1, WARS1, IER3, SP110, DEPDC1, LAMC1, KIF18A, BEX4, UCA1, ANKRA2, DTX3L, GCHFR, SNRNP40, DDX5,
ADORA2B, KRT80, ADAM2, AOX1, VAV3, DSN1, DCUN1D2, MAP7D1, MAP3K8, AGR2, PLSCR1, IFI27, NALF2, STT3A, TUBB2A, APPL2, C17orf75, IFIH1, RUNDC3B, FBLN5, IL32, H2AC17, FBXO8, PRSS27, PRKAR2B,
MCEE, PSD3, FOLR1, HLA-C, ZNF566, NECTIN4, NME7, CHST8, GPRC5B, PPRC1, NUMB, TRIM56, SLC25A11, BSG, LILRA3, FZD6, TMEM160, TNFSF10, LINC01551, LOXL2, PRDX5, MNS1, CASP6, SLC22A13, MLC1,
BBX, MUCL1, CCNE2, NAPEPLD, TMEM150C, ZFP36L1, HES4, PLAUR, ITGAV, ZBTB6, SELENBP1, SYT1, SLC16A14, MALAT1, ATAD2, MND1, WSB1, PRR15L, ALDH6A1, AFAP1L2, TLR5, ABCA12, E2F5, MAFF, TRIM13,
TNNI2, SLC20A2, HLA-A, SPINK13, DISP2, VTCN1, UBE2S, MMEL1, TRAF3, PUS7, MBOAT1, OTOR, C6orf141, IGF1R, TMEM191A, P2RX5, FSTL3, ZNF785, UNC5B, GAS2L3, KIF21B, RRAGB, MAD2L1, MXD1, CREB3L4,
CPLX1, TPM4, LRP8, UHMK1, RCN1, BIRC5, ERP27, SCN1B, IFNGR2, CNDP1, SLC25A21, HIBADH, BAX, SLC39A7, SLC16A7, P2RY6, ZFTA, SLC5A6, LDHD, PURB, BKGD, BRCA2, TLE2, SMC3, WDSUB1,
SOCS2, SEPSECS, TTK, SACK1A, WASHC4, JUNB, MSI1, CTDSPL2, CCDC77, MMACHC, ACYP1, AMPD3, STAG2, GPAM, PELP1, TGIF2, DNAJB14, RAB27B, PLEC, OIT3, HPDL, RHBDF2, ABCC5, KLHL5, UPP1,
FANCI, FREM2, LHPP, LIMD2, PRAG1, DUSP13B, DDB2, CLCN1, DNER, ADCY8, RAMP1, IMMP1L, H2BC17, NME3, IL6, SMC5, ZNF35, TCF15, ACSL1, LRFN2, SMAD7, H1-2, CUL4B, CTSD, CDK18,
MAP3K14, CENPH, TEAD3, DDX55, NUSAP1, EFCAB7, CTSE, LOC100190986, CDA, WHAMM, ASPM, FSD1, FGG, SENP2, DUT, MYH13, SH3RF1, SKIC3, PLBD1, CETN3, ELP2, NUDT12, KLHDC3, PLS1, TICAM1,
FOXF2, POP1, FLYWCH2, BCL6, TNS3, RAB5B, PBK, ZNF304, EEF1D, DERA, SAT1, LSM5, PLD3, ZBTB9, UQCC3, DEGS2, MICAL1, L1CAM, ARHGAP11A, C2orf68, NFKB2, CEP290, ARPC4, PLAU, BHLHE40,
MID1IP1, TRIM52, MYO1E, WIPI1, WDR54, GNPDA1, RBBP5, CACNA2D2, CRIP2, PGS1, ZNF469, APCDD1, GPANK1, CDCA7L, GNE, PPIG, PHLDA1, CCL25, C20orf96, SYTL1, ST8SIA4, ADAR, RBM4, KLK6, HELLS,
DLGAP5, KIF22, RPS6KC1, PRDM1, HLA-F, OOEP, CAPN2, PIN1, SERTAD3, UGT2B15, FHOD1, CENPE, KLHL28, PGLYRP2, PTER, POLR1G, NOP2, RBMS1, STAG3L3, KLF4, HOXC6, RAMP2, SPATA2, BOK, CFAP44,
ABAT, PMM2, IPO4, C8orf48, IFNGR1, HERC6, RERG, CTF1, KAT2B, MORF4L1, TBCB, FHOD3, TP53I13, LAMB1, ZYG11A, TRIM26, ALDH1A3, TMEM192, CARM1, CYP11A1, ELF1, BTBD2, AKR7A2, ATOH1, RHCG
